Cingulate (Layer 5 And 6), Somatosensory (Layer 5), Hippocampal, And Basolateral Amygdala Pyramidal Neuron Gene Module PMID19638972
Homo sapiens, Enrichr library HDSigDB Human 2021

Study: PMID:19638972
Set type: gene signatures collected for Huntington's disease research
Resource: https://www.hdinhd.org/

Genes (329):
NDUFC2, CDC50A, EIF4E, ZNF880, DRG1, SLC71A1, CPEB4, NAPB, CCT7, PHB2, SENP2, GABARAPL1, PIP4K2A, STK25, MRPL19, KRR1, DDR1, ACOT9, ITFG1, HNRNPH1, CHTOP, ARF4, TASP1, RTN4, PPP1R2B,
PPP4R3B, EMC2, SEMA3E, PTGES3, NCBP2, NME1, ARL1, PCNA, EIF5B, PSMA1, FEN1, IREB2, SURF4, SIL1, ZNF160, AKIRIN1, RIOK2, PTP4A1, RNF103-CHMP3, BTF3L4, SPTLC1, HNRNPDL, PARL, YWHAZ, OSGEP,
TARS1, HIPK3, GLYR1, GABRB3, PRKCE, SRP54, DCLK1, RTCB, ZWINT, DPP8, TPR, UBE2B, SLC16A1, UBAP2L, CHN1, SNRNP27, UBE2D2, RSPO2, LZTR1, DNAJC19, HSPH1, SRSF3, UBA5, ZNF347, ZFAND5,
YTHDF1, ARHGAP21, RALA, AZIN1, ANKIB1, TRA2B, ABCE1, MTMR4, RRAGA, SMARCE1, NAP1L1, CALM3, TXNL1, PPP2CB, MATR3, MORC3, ZNF665, CAPZA2, ROCK2, CPEB1, CHMP3, RRP1, GPRIN1, PTBP2, CLNS1A,
NACA, KLF9, IFRD1, RANBP9, SERBP1, CTNNB1, PCMTD2, RPS7, FBXO11, MED7, ENY2, BZW1, SUZ12, YAE1, PSMD4, WASHC4, ARL6IP1, EIF5, EDF1, PDCD7, PPP1R2, RNF167, TRIM23, RAB10, HNRNPUL2,
RHBDD3, DNAJA2, GABARAPL3, SLC6A15, SIRAL1, NUCLEOLIN, UHMK1, GMPPB, TADA1, PPP2R2B, ASNSD1, CALM1, MINDY3, CLPX, PTPRA, CRK, HPS3, TBL1XR1, NMD3, DHX36, EIF3E, TSR1, TSC22D1, TMED2, RAB2A,
MAP4, LRRFIP1, ANXA7, RPAP3, PPID, AP1AR, HSPA5, CLK4, UBE2I, MLX, TM2D1, MED17, RNF5, PREPL, ARF1, DUSP6, FANK1, EIF3M, FARSB, LRWD1, RAC1, SFR1, CCDC47, VPS50, XRN2,
NPM1, ACSL1, SEC61A2, MRPL50, COPS2, HNRNPF, PSMB3, CLDND1, SNX2, PUM3, YPEL5, USP38, SNAP91, IPO5, PJA2, MAPK8, SRSF5, ARMC1, CORO1C, PIM3, MAP2K4, APP, ATF2, NUTF2, NCAN,
PPP2R2A, RMDN3, UBE3A, DNAJB6, ARID4B, MED20, MARCHF5, DPM1, CALM2, GNAI1, UFD1, UBE2V2, ATP6V1B2, SRSF2, DAPK1, VMA22, TBK1, MGA, RANBP2, APLP1, UFM1, PPP1CB, TSPAN5, CTTN, MYO9B,
SETD3, SCFD1, GLRX3, MAP4K3, ZNF706, PPP1R2P1, PAXIP1, EIF4G2, GMFB, YWHAQ, PTEN, FYTTD1, PEX3, RHOT1, SNRPB2, RPL5, SERINC1, WAC, SMARCA5, TTC7B, SET, MTMR1, SSX2IP, ZNF281, TMOD2,
PRPS1, MTMR6, UCHL3, ATRX, PSIP1, VAMP4, NUMB, OLA1, BANF1, AGFG1, NCBP2L, PPM1A, GAA, HSPA14, KIF21A, HNRNPLL, DCUN1D1, PFDN2, NDUFC2-KCTD14, GPM6B, SAP18, HNRNPAB, DDX6, FAR1, MTF1,
ACVR1, ACTB, AKTIP, MAGEE1, TFB2M, AFG3L2, SEPTIN7, SELENOW, ACSL4, MRPL20, PUM1, SETSIP, PSMD11, CEP104, PCMT1, ZNF280D, NSUN2, UBE2W, PJA1, ARPC3, RDH14, OGA, ERH, HDAC2, SON,
EID1, TXNDC9, ARL6, SYNE2, CCT8, UBR3, NUDT16L1, TIPRL, PCM1, PGAM5, MAT2B, TAOK1, APTX, EMC7, UBA3, SLC71A2, LAMP3, LRRK2, TRPC1, CRBN, SLMAP, PEX5L, EIF4A2, JAK1, ZNF429,
ANKRD13C, CEBPZ, TTC3, RNF11
